GSE216043 11 V 1 CISPLATIN HUMAN
Homo sapiens, Enrichr library RummaGEO DrugPerturbations 2025

Study: GSE216043
Set type: genes differentially expressed after treatment with a drug or compound
Resource: https://rummageo.com/

Up-regulated or higher (1469):
CCDC92, DNAJC9, TMOD3, PDE4DIP, ST13, GPR78, CSF1R, CHTOP, ACTR6, CMBL, SUSD1, MAP4K5, KRT18, CWC15, PITX1, RAP1B, FIGN, YTHDF1, APLP2, ADIPOR2, RASSF8, CRYL1, AMOT, MFAP1, TBC1D5,
SERINC1, PBK, NENF, TFEB, CCAR1, ISY1-RAB43, SPDL1, TAF1D, TOMM22, PHF20L1, AGGF1, RAB21, GPX4, TTC3, FAM3C, TIPIN, CEP295, FRRS1, MAN1A2, CFL2, MZT2A, SNX4, SQLE, HERPUD2, CCNK,
MYH9, E2F2, NLRP2B, EFR3A, DLX3, IPO4, ZNF385A, ADD1, PROSER1, DNMT3L, PLA2G12B, AKR1B1, EVL, ELOVL6, BCL9L, GNG12, MTMR1, PSMD7, ALG8, PRPF38B, CARHSP1, CAPN12, SRSF8, ATP5F1E, GNS,
NOP56, ARPC2, PDPK1, ZNRD2, ASMT, ADI1, CHML, HGSNAT, NBPF1, EIPR1, DND1, CEP41, SMAGP, CEP131, RPS23, USP9Y, DAB2, NSD3, ALG3, SP8, PLXNA2, WWC3, FSTL3, FOLR2, CIP2A,
HSD17B11, NAB1, NR2F1, PSMA7, KIAA1217, CCDC59, TRIM6-TRIM34, RUNX1, PSME3IP1, TGOLN2, ACP2, ALG9, MGLL, NOSTRIN, RAB40B, NEDD9, POMK, TET3, PDS5B, CHURC1, ANPEP, PLS1, RBM5, RTKN2, MYL12B,
TLNRD1, NDUFV3, METRNL, CALM1, CCT2, LTBP1, SOCS6, EXOSC8, APOD, XAGE2, ARPC5, SVIP, PNPLA8, ANP32A, NANOS2, DNPH1, SATB1, CUL4A, SNX5, BIRC3, SNX10, SNRNP25, CHGA, TEAD1, PRG2,
SEPTIN7, RAB11FIP4, ABCG2, CEP57L1, ITGB5, UBE2F, CASKIN2, CRYBG3, ASPM, TFAP2C, COX16, RAP1GDS1, RASSF7, TSPAN5, TLK1, LAMP2, PIK3CB, PPP4R3A, PGC, TSPAN14, SLC35E3, MSX2, CCDC174, IRAK1, ARL6IP5,
CKAP2, GNB4, EIF5, PPP1R15B, HSPBAP1, PSMG1, CAMK2D, MUC5B, ELOF1, OSTM1, DVL3, SRPRB, TUT7, FYB1, CHCHD10, SH3GL1, ASIC1, NHERF1, TMEM45B, NFRKB, PPP1R21, PEG3, SCAF11, DLEC1, DPF3,
DNAJC13, CSAG1, CYP3A7-CYP3A51P, FAABTP, KLF6, ILF2, HIF1A, TOMM70, DLX5, FBXW2, TIMP2, TMBIM4, ATP6V1B1, KPNA1, ARHGAP10, PET100, PPP2R3C, TRABD2A, CCT5, TINCR, FUOM, PCLAF, AFAP1L1, TKTL1, EPS8,
ACOX1, ADAMTS1, KLHDC10, LDHA, LMNA, CHD7, MAPK1IP1L, SLC25A36, ALG11, GRHL2, SEC14L3, WWC1, PLXDC2, EDNRB, CNOT7, RAB3IP, ZFY, UXT, HPDL, SERPINB9, AKTIP, CISD2, NAV1, NAGK, IMPA2,
ANKRD33B, EEF1B2, MED4, FAM120A, TOPBP1, SLC7A4, ZSCAN32, DSTN, PAPOLA, EEF1AKMT1, NAA50, RXRA, MUSK, SEPTIN11, HSPD1, MTMR2, UPK2, GNPAT, JDP2, RPL8, AMOTL2, RNASEH2B, YAP1, CCNB1, RRP7A,
KLHL23, DYRK2, TMEM94, TCEA3, USP14, MGMT, RDX, ERBB3, RPL22, MED6, FBXO25, PAWR, MRPL11, GATA3, FAF1, RNF103-CHMP3, GPR37, RER1, RFK, ANKH, PIP5K1C, LRRC1, CHRNA1, MAP4K4, ATG7,
DIAPH3, PTPRA, ATMIN, SAFB2, WLS, GPATCH4, GOLGB1, SUMO2, IDH2, KDM5D, RPL21, PRR5, COLEC12, HNRNPH1, ATP13A3, GREB1L, FRG1, EGFR, MECOM, SIL1, KAT14, TPT1, DPH7, AGPAT5, TMEM168,
ATP6V1A, EPAS1, GLB1, NMRAL1, RPLP1, BAD, POLK, TPM3, ZFP36L1, EMP2, QKI, ATP2C2, CLASP2, GAB2, RETREG1, KCNV1, CYP2C18, CAB39L, TBL1XR1, MITD1, CCDC82, KRT19, DIRAS3, IARS2, HNRNPR,
BTBD6, FAM156A, C6orf132, GPAA1, PPIP5K1, NAP1L1, CCDC88C, GRB2, TAOK3, CENPE, GREM2, MORC4, KIF11, CALD1, SET, POLE3, MACROH2A1, GTF3A, ZNF362, HOXC6, PKP4, BORCS7, BRD9, DUS1L, DENND1B,
SUCLG1, CRX, UQCR11, VPS72, NUB1, ARFGEF3, MRPL24, CCP110, ATP1B3, CITED4, MPZL1, INTS6, ENAH, ALAD, ZDHHC14, SLC16A10, NDUFAF8, PALS1, PFKP, NCOA1, ZFHX3, CRYBA2, ADAMTSL4, UMPS, RIPOR2,
TP53BP2, PAIP1, FUCA2, SIRAL2, HOXB7, CYP19A1, DDX17, PERP, TXNRD1, SCAMP4, KCNN4, TM7SF3, GALNT1, MSL3B, APRT, PTBP3, OSBPL10, ACTR3, ARHGAP5, C19orf47, CDC42EP3, RIN3, ATP2B4, DEDD, SPATS2L,
DYNLT3, HNRNPU, ATP5ME, PLXNA3, TUSC2, GGTA1, NR2F2, B4GALT1, RPS27L, IPO8, TTLL12, NRDE2, TFDP1, ZNF621, SAFB, COL4A2, ZNF341, CDKN2A, FAM120AOS, CLNS1A, KIF13A, C2CD2, TMEM191B, FERMT1, PKIB,
FYRD1, NFKB1, PAQR4, DOP1B, MYRIP, ERBIN, SERTAD4, SLC6A19, GPALPP1, TKFC, PGP, INAVA, HSPB8, ZFP91, LMNB1, INSL4, RBMS1, TMPRSS13, LAMP1, CNOT2, ZNF512B, SLC27A6, FHL2, CPM, UBE2Q2,
CAMSAP2, AHDC1, RBM3, SKA2, FZR1, DTX4, ATP6V1C2, TMED7-TICAM2, ESD, PRXL2C, MRPS34, PICALM, CEP104, PA2G4, DSPP, C9orf40, ZNF292, CDV3, PKN2, MANEA, UTY, FAM76B, MYO5B, OBI1, ZNF800,
ANXA2, LAD1, ROCK1, CDC16, LRRC58, ANKRD39, ANKHD1, HMGB2, PPIL2, UBL4A, ATP6AP1, PRPF19, SNX6, RRP36, DAAM1, TLE3, HECTD1, MON2, LIMA1, ARPC1B, PTP4A1, HIC2, EHBP1, UBAC1, OAZ1,
C14orf180, HDLBP, WNT7A, AAK1, CENATAC, EED, NUP58, FBXW5, HTATSF1, DIP2A, HOXC13, C1GALT1C1, NDUFA13, SRD5A3, ISYNA1, ESRP2, DNAH6, TIMM21, FKTN, OSTF1, PLEK2, DEGS2, RBM42, RPS20, FARSB,
JTB, CITED2, RAB2A, CTSV, MICALL1, WASHC3, ANO6, PALLD, MYD88, ELF3, VPS36, TRIM4, OSR2, ING3, INIP, CXorf49B, UBE2NL, CCBE1, PHPT1, PEX26, MZT2B, ALDH3B1, ADGRG1, ATP5MG, CTAGE8,
COMMD3-BMI1, CEP152, DNAJC6, PEAK1, SNU13, EFHD2, LRATD1, CNRIP1, LHFPL6, RPS4Y1, NOX1, FTH1, CLPTM1L, TCAF1, COMMD6, NUP153, TCERG1, MIDEAS, PAX9, PTCHD4, SLC25A38, LGALS12, PTGR3, CCNG2, RNF217,
RHOBTB2, RICTOR, MED12L, PDSS2, OSBPL11, CAPN2, USP40, SLC29A1, MFAP5, ISM2, COX20, SDF4, SFXN4, NUDT22, CANT1, GUCY1A2, SUPT20H, SRSF5, KARS1, VPS37B, FOXRED2, WNT10A, PITX2, FAU, THSD7A,
PPP3CA, GK5, KHDC1L, PGF, KRR1, MAGEA12, AHNAK, HNRNPAB, SLC29A2, CAV1, ALYREF, TOX4, TFAP2A, DYNLRB2, BZW1, BBX, RFC3, CSNK2B, GCSH, PET117, TGFBR3, SNRPB2, SLC39A8, MAP3K20, NPFFR2,
BRD2, ARHGAP18, RIPK1, STRN, JAG2, TIMMDC1, ATP6V0E1, SPRYD7, ANGPT1, MBNL3, FMR1, ATP5MJ, KRT8, LMBRD1, MORN3, SMIM36, RBM47, GUK1, AKAP17A, MRPL20, CCDC14, DDX3Y, RGS16, EPN3, FLVCR2,
CLMP, B3GNT2, SHOC2, LY6G6C, CTPS1, SYNE2, TJP1, METTL6, SFTPA2, HDGF, NBPF14, METTL2B, ZNF367, MNX1, TNNT3, NFATC2IP, FAM89A, HMGCS1, MCUB, ACKR2, SRRT, SRSF6, ABHD5, CEBPA, CUL4B,
DYNLL2, SH3GL3, ARF6, FOXO1, RPS16, LRRC3, CRYBG2, GSE1, KDM1B, ERC2, ARHGEF17, TMEM54, VIL1, DAG1, BRCA2, KCNH5, GLYR1, PDCD6IP, PSMB5, SEC61A1, CTTNBP2, MMP23B, LAMA5, FURIN, USP47,
BCR, CHEK2, SREK1, PTGES, ACTN1, TRIP13, TSPAN6, SPTY2D1, TRERF1, UBAP2L, GTSF1, SHTN1, ATAD3B, KHNYN, NDUFS6, RPL14, PRPF4, TNKS2, RREB1, DSG2, RAD21, CCND1, ICOSLG, EIF3L, RBM41,
LIN28B, NBPF8, NEURL3, PUS7L, ZNF750, MRPL19, RFC5, SFMBT1, RAB11FIP1, IQGAP1, CSF2RA, TSC22D2, ASXL1, ZDHHC7, AGAP1, UBL3, RAET1E, TTC7A, NIPBL, GPR157, CDK11A, ITM2B, KCTD12, FIP1L1, ZNRF1,
MAGED1, SLC25A21, CCDC47, CEP57, SENP6, SCAMP2, RGL2, GRAMD2A, MPO, MYZAP, ERAP1, ST3GAL1, CXorf65, AP5S1, TLCD3A, BTN3A3, TUBB4B, PPCS, SELENOT, MRPS33, MED12, COX5B, KCTD9, CTAGE1, TRMT6,
DNASE1L1, WDR76, SLC25A1, EEF1D, LAMTOR4, KCNJ13, ZBED1, STX6, POLH, MTUS1, TMPRSS2, RAB31, CTSH, SCD, PSMF1, PGM3, RAB12, YIPF4, ELF4, C19orf12, ARID3A, FBXL3, DYNC1LI1, TWF1, ZNF696,
PGBD4, TMEM259, BASP1, LYN, VMP1, MITF, CEP72, RHOU, SOX12, FBXO4, SDHA, HSPH1, YEATS4, VPS13A, TENM3, IRX4, MTRF1, PPIP5K2, PXDN, FOXO6, GCM1, SLC38A6, BTBD7, MED10, CAND1,
KIF2A, DRC12, SACK1H, TBC1D4, RNF170, MRPS5, MYOF, PSMD5, DLX6, MRFAP1L1, INSIG1, S100A14, FOXO3, TNIK, VAMP8, NMI, ACTR2, POLA2, SUPT16H, ST3GAL6, USP15, PPME1, GGCX, ADTRP, ATAD2,
SRPK1, MAGEA8, SLC12A3, MAML3, SLC35F2, TNNI2, CYB5R3, ENPEP, TMCO1, LAMC1, PPP1R13B, ANXA11, HEBP2, RAB6A, RIOX2, GOLGA4, CD55, EI24, MYH10, FSAF1, CENPK, MRRF, HOOK3, LAMA1, CSNK1G1,
B3GALT6, BLNK, KIF20B, TSC22D1, SYNE3, LGALS16, RBM25, BNIP3L, RPL37, CEP85, PPP1R12A, HTRA4, KCTD20, AKAP9, BEX2, CCDC137, SLC35F5, ENTPD1, FREM2, MAGEA2, CCND3, ASAP1, MDM2, NBPF10, OTULIN,
VGLL1, YAF2, CLIP1, MIURF, ICE1, ORMDL2, AK2, FRS2, CAPN6, YY1, BRCC3, XG, MBNL2, NECTIN4, WBP4, WNT6, GMPPB, FAIM, USP24, APOL4, TCF7L2, DPEP3, ENOSF1, ALG5, LMAN1,
TRPM2, MUC15, SERTAD2, XAGE3, ITGA5, L3MBTL2, PPARG, C8G, TRIO, CENPB, HILPDA, POTEE, SLC35A3, DNAAF10, NEK6, SEPHS2, MACROD2, SLC49A4, HLA-E, DNPEP, PXMP4, NCOA6, PARP8, TMEM123, UTP20,
TBC1D12, SUGT1, MAGEA6, MRE11, FBXO9, ALPK3, SPTBN2, TRAM2, TMEM106C, RAB33B, IL17RA, LPCAT2, ALPG, DDB1, MXRA8, SERPINB1, RPS6KB1, ERVV-1, FNIP2, TRIM27, TMEM191C, VWA1, NDUFA6, PDCD6, TCEAL9,
FAM13A, LTO1, RNASEH2C, UBE2J2, DENND1A, ETV6, PTGR2, ZC3H13, BAIAP2L1, SMARCA2, HLA-DRB3, RRM2, TFDP2, FAAP20, SLC16A3, GTF2F2, ITGA6, NDUFS3, MYL11, LRPAP1, LEPROT, SUV39H1, CYFIP1, KIF21A, SPATA18,
HAVCR1, MSX1, S100A10, VDAC3, TYRO3, GLIS3, FBXL8, CDCA4, HOXC9, CTNND1, SMDT1, UBE2E2, PPP1R3D, NOL8, TFIP11, THUMPD2, REEP1, C18orf32, ODAM, GNA11, ANP32B, SH3GLB2, IL6ST, SETD3, CD47,
LRRFIP1, UQCRFS1, TANC2, ETS2, LRP2, C1orf56, SFT2D2, MOB3B, SLC40A1, THOP1, CENPL, MTARC1, CUL1, ATP6V0E2, NDUFB4, MXRA7, ASCL2, NIBAN2, UBXN4, ATOX1, MON1B, LY6E, MYO6, BKGD, RPS21,
MSI2, NDFIP2, CEP55, GM2A, ZKSCAN1, AP5B1, ICMT, H3-3B, SLC2A1, AKT1, BCAP29, IRX2, AEBP2, RB1, RTN4, SUCLG2, PIKFYVE, ATP10D, BICD2, ITPRIPL2, MRPL35, CYRIA, GMNN, UFSP1, EPB41L3,
ABHD11, PLEKHA6, STT3B, ODR4, NADK2, PPP2R2A, SDC4, HSPE1, ATP11A, DEK, CDKN1B, FAT2, DDX49, FAM78A, SRP14, HELZ, SLC35B3, N4BP2L2, CENPF, BCL6, KTN1, USP3, ARSK, CMTM3, SEC14L4,
KANK4, MTMR6, SQSTM1, SLC7A2, ZBTB7A, NUFIP1, DNAAF11, TARDBP, FTL, ZNF704, ARHGAP11A, MYCBP2, ACTN2, NPC2, HSDL2, SP3, MESD, SORD, CLTC, CIMIP2A, LHX4, FAM174C, DNAJC1, RBM23, SHISA5,
ERO1A, ARL4C, NCBP1, MPP2, DHX34, C1orf21, SLC44A2, ITPKA, MAN2A1, PRKAR1A, DIS3, PLEKHF1, SMIM14, COL9A3, TMA7, MMP14, TAF11, SLU7, TMX1, YTHDF2, ARL6IP1, PLPBP, RBM26, DSC3, MAMDC4,
PRRG4, ICA1L, PTN, PGK1, FEZ2, HMGN2, ZNF148, CTCF, POLR2L, DLAT, CANX, LMBRD2, GNAS, FTSJ3, CORO2A, NAA16, OLFML1, GALNT11, PTGDS, EZH2, EMC8, TRAF3, XRCC6, MGAT4A, TMC8,
CDC25B, TLE1, ANKRD49, PAQR8, RAI14, LIMK2, CASP14, SNX9, CUL5, DPEP2, TCFL5, MED19, PAGR1, TNFAIP8, LLPH, SRC, LYPD2, TMEM59, CMTM8, GXYLT1, OR4D1, PHLDB2, WWOX, B2M, CNTNAP2,
NUCB2, CNOT6, RAD51C, IRF2BP2, TCEAL1, BEX4, MKI67, ATP11C, APPBP2, SLC39A4, BAZ1A, CREM, ATP5MC2, EIF1AY, PMEL, POMP, CNDP2, TMED10, KMT2C, CRTAC1, VGLL4, C21orf58, S1PR2, TRIP11, PGCKA1,
SPPL2A, FAM135A, LRRC61, KLF3, BTG1, ZC3H18, LAMB1, CHMP1B, NXPH3, CDC37, GON7, CTSF, HBG1, EXOC3, REEP5, ARK2C, HOOK1, RPL27A, COLEC11, BDP1, CRACDL, PEX10, MRFAP1, ABCD1, GASK1B,
TNFSF10, C6orf89, TOR1AIP2, FDX1, HACD2, TMEM138, SLC35E2B, COX4I1, SLAIN2, TCEAL4, DMAC2L, HOMER1, WDR64, YDJC, NBPF6, STK16, ATP2C1, CSF3R, BCLAF1, UBE2G2, HEXIM1, DBI, HPSE2, GLS2, GPD2,
GORASP1, CHRM5, RAD23B, ARHGAP28, ZNF395, SLC30A1, OXSR1, CTNNA1, PAQR3, CDKN2C, DLX4, UBE2H, ATRIP, PCNT, SPOP, CA12, TACC1, SLCO4A1, NCAPG, STEAP1, EXOC3L2, RAPGEF1, TFRC, MSL2, LIMS1,
NBPF20, VGLL3, NCAPH2, MAGEA3, VPS4B, TSLIG3B, NUP155, SH3BP5, PCSK6, RBM22, RNPEPL1, SLC28A3, BMP6, TC2N, PSMC1, SP6, MTIF3, FOSL2, NEK9, TPD52L1, WNT7B, ARPC5L, FCF1, ZHX1, TSPAN1,
UFM1, CTNNAL1, CDK2, NFKBIA, GOPC, MARCHF6, GATA2, NICOL1, HPS1, RELL1, ZNF664, AKAP11, HRNR, TFF1, PPP4R1, CTSZ, CFAP44, CMTM6, DPAGT1, HES7, MEIS2, MAT2A, TMEM185B, AIF1L, AMDHD2,
SMAP1, QNG1, TLN1, APOBR, ACTN4, NUBP2, UBE2J1, TMEM245, ARL11, UCHL3, TXNL4A, PPT2, TSEN34, HOXB4, NKD2, CASP6, CSAG3, ALDH5A1, CYRIB, PRDM2, KCNAB2, DNAJC21, C2orf72, NSFL1C, DIAPH1,
TRAPPC5, USP34, EFNB2, NKAPD1, SYNJ2, TMPRSS4, MTUS2, TSNAX, AMOTL1, NCOR2, E2F1, IL36RN, LYRM2, COMMD3, CLIC3, CLDN14, SPART, NUP107, YWHAH, SLC6A15, CSAG2, CRTC3, RASA2, LRCH1, ZBTB10,
RABL6, TIMM8B, MICAL2, CGN, CUTA, RAB14, METTL21A, DUT, S100A13, TMEM115, SNX18, DSE, TMCC3, TPM1, TRIM13, ARHGAP8, RAPGEF2, MRPL44, ATP5F1D, IL17D, PRPF40A, ADAM9, ACER3, LRP6, ADAP2,
LTB4R2, PSMD14, TPGS2, ABHD17A, NR6A1, GATA6, SLC25A37, SPCS3, PPP1R13L, RIN2, STEEP1, PROM2, EPHB4, ERVW-1, ZFC3H1, PMEPA1, MTG2, CLDN4, NAA35

Down-regulated or lower (808):
AARS1, ABAT, ABI2, ACAA2, ACADSB, ACCS, ACOT8, ACTG1, ADA2, ADAMTS2, ADAMTS4, ADD2, ADGRL1, ADH5, AEBP1, AIFM1, AJAP1, AK4, AKR1A1, ALCAM, ALDH1L2, ALDH2, ALDH3A2, ALDOC, ALKBH3,
ALPL, ANAPC16, ANKRD18A, ANO4, ANXA6, AP2B1, AP5Z1, APBB1, APCDD1L, ARAP3, ARF3, ARG2, ARL4D, ARMC1, ARMCX2, ARMCX3, ARMCX4, ARMH4, ARRDC2, ARRDC4, ASB1, ASB9, ASCL1, ASNS, ASRGL1,
ATF7IP, ATP6V1E2, B4GALNT1, B4GALT5, B9D1, BACE2, BARX1, BBS9, BCAN, BCAS2, BCAT1, BCL11A, BEND4, BEND5, BIRC7, BMERB1, BMPR1A, BOLA1, BRINP1, BRK1, BTF3L4, BTN2A2, C12orf76, C14orf132, C19orf85,
C1orf226, C1QTNF2, C5orf47, CA4, CA8, CACHD1, CACNA2D1, CACNA2D2, CACNG7, CACUL1, CADPS, CALB1, CALCOCO2, CALM3, CAMKV, CAMLG, CARS1, CATSPERQ, CAVIN1, CAVIN3, CBLN1, CCDC15, CCDC172, CCDC71L, CCL2,
CCN3, CCNA2, CCND2, CCNJL, CCT6A, CCZ1B, CD1D, CD200, CD24, CD44, CD52, CD79B, CD81, CDC50B, CDCA7L, CDCP1, CDH15, CDH26, CDHR1, CDIP1, CDKL5, CDKN1C, CELF2, CELF3, CENPA,
CERK, CERS6, CFP, CGAS, CHAC1, CHD6, CHEK2, CHGA, CHLSN, CHST1, CHST4, CHST9, CISD3, CKAP4, CLDN10, CLDN19, CLEC18A, CLEC4D, CLPX, CLSTN1, CMKLR1, CNBP, COA1, COL25A1, COL26A1,
COL4A5, COL6A1, COL6A2, COPS3, CORIN, COXFA4, CPE, CPT1A, CPXM1, CPXM2, CRABP1, CRABP2, CREB5, CRIPTO, CRIPTO3, CRMP1, CSE1L, CTBP2, CTDSP2, CTHRC1, CTNND2, CTPS2, CXADR, CXCL12, CXXC1,
CXXC4, CYCS, CYP1B1, CYP2R1, DBN1, DCAF13, DCLK1, DCP1B, DCTN2, DDIT4, DDX43, DECR1, DENND1C, DENR, DES, DFFA, DGCR6L, DGKK, DHCR24, DHRS4, DHRS4L2, DIAPH2, DKK3, DLK1, DNM1L,
DNMT3B, DPH5, DPPA4, DPPA5, DPYSL3, DRC11, EBF4, EDA, EEF2, EFNB3, EFTUD2, EGLN3, EHD2, EHHADH, EID1, EIF1, EIF1AX, EIF2S3, EIF3E, EIF4EBP1, ELFN1, ELOVL4, ELOVL5, EMB, EN1,
ENPP1, ENPP4, ENPP5, ENY2, EPB41, EPDR1, EPHA2, EPHA4, EPHB1, EPHB2, EPHB6, EPN1, ERGIC1, ERP29, ERVMER34-1, ETV5, EYA1, F8A1, FAM114A1, FAM171A1, FAM50B, FBLL1, FBXO2, FERMT2, FGD4,
FGF19, FGL1, FKBP1B, FLNC, FMC1-LUC7L2, FNDC4, FOSL1, FOXH1, FOXL2, FRAT2, FSTL4, FUT1, FZD2, FZD9, GABBR1, GABRA5, GABRB3, GABRG1, GABRQ, GAD2, GADD45GIP1, GALP, GAP43, GARIN5A, GARS1,
GATA5, GATM, GBGT1, GDAP1L1, GDF3, GEMIN2, GFM1, GFPT2, GGCT, GGT1, GGT5, GGTLC2, GID8, GKAP1, GLI2, GLIPR1L1, GLT1D1, GNAI2, GNG11, GNPDA1, GOLPH3L, GPBP1L1, GPC3, GPR27, GPR3,
GPSM1, GPT2, GPX3, GRB14, GRIK4, GRK5, GSPT2, GSTM1, GUCA1ANB-GUCA1A, H1-3, H2AC4, H2AJ, H2BC1, H2BC9, H4C15, HAPLN3, HECW1, HELZ2, HEY2, HHLA1, HIP1, HIPK1, HLA-A, HLA-B, HLA-C,
HLA-DQA1, HLA-DRB1, HLTF, HMX1, HNRNPF, HOXB1, HOXB13, HPN, HRH2, HS3ST3A1, HSPB1, HUS1, HVCN1, HYCC1, ID4, IFI16, IFI27L2, IFIT5, IFITM3, IGDCC3, IGFBP3, IGFBP4, IGLON5, IL12RB2, IL6R,
INA, INHBE, INPP1, INPP5F, IRX3, ITGA9, ITM2A, JARID2, JPH3, KAT7, KCND2, KCNJ12, KCNK1, KCNK15, KCNN1, KCNQ2, KCNS3, KCNT2, KDR, KIF1A, KIF1C, KIFBP, KITLG, KLF7, KRT81,
L1CAM, LAMA4, LARP6, LCTL, LDHD, LEFTY1, LHFPL3, LIM2, LIMD2, LINGO1, LITAF, LMCD1, LOC102724560, LOXL1, LPAR1, LPAR3, LRCH2, LRP3, LRP8, LRRC9, LRRN1, M1AP, MAD2L2, MAEL, MAGEB2,
MAGED4, MAGED4B, MAGEH1, MALSU1, MAP3K13, MAP3K21, MARS1, MASP1, MATN1, MATN3, MCL1, MDK, MEGF10, MEIOB, METTL27, MFGE8, MGST1, MICOS10, MLEC, MLF1, MLPH, MMP1, MMP28, MMP9, MN1,
MOGAT3, MRPL37, MRPL51, MRS2, MT1A, MT1E, MT1F, MT1G, MT1H, MT1M, MT1X, MT2A, MTHFD2, MTMR9, MUCL3, MVB12B, MYO1D, MYO3A, NAA38, NACAD, NANOGP8, NAP1L2, NCAN, NCOR1, NCOR2,
NCS1, NDC1, NDN, NDUFA9, NECAB1, NEFH, NEFL, NEFM, NES, NETO2, NFE2L1, NGFR, NKD1, NKX1-2, NKX3-2, NLGN1, NLRP7, NME5, NMU, NODAL, NPDC1, NPL, NPTX2, NRAS, NT5DC2,
NTS, NUDC, NUDT11, NUP133, NXF2, ODAD4, OLFM1, OLIG2, ORAI1, OSBPL5, OXCT1, P2RX1, P2RY1, PABPC4L, PADI4, PALD1, PAPSS2, PARM1, PARP12, PCDH10, PCDH18, PCDHB16, PCDHB5, PCED1B, PCNX2,
PCOLCE2, PCSK9, PDE9A, PDGFRA, PDHA1, PDLIM4, PDPN, PDZD11, PDZRN3, PELP1, PGGHG, PGRMC2, PHGDH, PHLDA1, PIANP, PID1, PIMREG, PKN1, PLA2G4D, PLAAT1, PLAAT3, PLAGL1, PLAU, PLCB4, PLCH1,
PLD4, PLEKHA5, PLEKHG4B, PLPP2, PLSCR1, PLXNA4, PMAIP1, PNMA2, PODXL, POGLUT2, POLE4, POU3F1, POU5F1, PPP1CC, PPP1R14C, PPP1R16B, PPP1R1A, PPP1R1B, PPP1R26, PPP2R2B, PPP2R2D, PQBP1, PRAC1, PRDM14, PRDX1,
PRDX4, PRELID2, PRICKLE1, PRKCB, PRPS1L1, PRRX2, PRSS12, PRUNE2, PRXL2B, PSAT1, PSEN2, PSIP1, PTGES3, PTGR1, PTGS1, PTK7, PTP4A3, PTPMT1, PVR, PXDN, QDPR, RAB37, RAB39B, RAC2, RADIL,
RALA, RAPGEF3, RAPGEF5, RASD1, RASL11B, RASL12, RBMX, RBP1, RBPMS2, RCAN2, RHBDD1, RHOT1, RIIAD1, RNASE1, RNF114, RNF187, RNF41, RPF1, RPL15, RPL22L1, RPL39L, RPL5, RPRM, RPS6KA2, RRAGC,
RRAS2, RSPH10B2, RTL8B, S1PR5, SAE1, SALL2, SALL3, SALL4, SAMHD1, SARS1, SCARA5, SCARF2, SCCPDH, SCG2, SCG3, SCGB3A2, SCNN1A, SCRN1, SDC2, SDSL, SEC14L2, SEC14L5, SEMA4A, SEMA6A, SEPHS1,
SEPTIN5, SESN2, SESN3, SETD5, SFRP2, SHC2, SHFL, SHMT2, SLC16A1, SLC16A12, SLC16A2, SLC16A9, SLC22A2, SLC25A11, SLC25A46, SLC38A1, SLC43A1, SLC4A1AP, SLC7A1, SLC7A11, SLC7A3, SLCO1C1, SLCO5A1, SMARCC1, SMIM10,
SMIM10L2B, SMIM18, SMIM24, SMIM32, SMIM43, SMOX, SNCB, SNRPF, SNRPN, SNTA1, SNX7, SOCS4, SORL1, SOX21, SPATS1, SPINK2, SPINK5, SPOCK1, SPRY4, SPRYD4, SRPK3, ST6GALNAC3, ST6GALNAC4, STAB1, STAMBPL1,
STAU2, STK33, STK39, STOM, STOX2, SUMO1, SURF6, SUSD2, SUSD3, SYAP1, SYN2, SYT6, TAF6, TAMALIN, TARS1, TBCA, TBKBP1, TCEAL8, TCF19, TDRD5, TERF1, TESC, TEX30, TFPI2, THY1,
TIMP3, TIMP4, TLCD3B, TLL2, TMCC2, TMEM108, TMEM120B, TMEM200A, TMEM215, TMEM232, TMEM42, TMEM47, TMTC1, TNFRSF10A, TNFSF9, TNRC6C, TOX, TOX2, TP53I11, TP53RK, TPI1, TRAF4, TRAF5, TRDN, TRIB2,
TRIM24, TRIM44, TRIM61, TRNP1, TRO, TSC22D3, TSLIG1, TSPAN18, TSPO, TSR2, TSTD1, TTC39B, TUB, TUBB2A, TXNIP, UBXN10, UCHL1, UGCG, UGT3A1, UGT3A2, UGT8, ULBP1, UMODL1, UNC5A, UNC5B,
UNC5D, USP22, USP32, USP44, UST, UTF1, UTP6, VANGL2, VASH2, VAT1, VAT1L, VEGFB, VIM, VRTN, VSIG10, VSNL1, VSTM2A, WARS1, WDR55, WFIKKN1, WSCD1, WWP1, WWTR1, YBX3, YWHAE,
ZDHHC8, ZDHHC9, ZFP57, ZIC3, ZIC5, ZIK1, ZMYM2, ZMYND8, ZNF134, ZNF135, ZNF197, ZNF22, ZNF256, ZNF334, ZNF35, ZNF354C, ZNF398, ZNF492, ZNF502, ZNF518B, ZNF560, ZNF569, ZNF618, ZNF619, ZNF660,
ZNF671, ZNF676, ZNF682, ZNF711, ZNF792, ZNF98, ZRSR2, ZSCAN10
